Set: BRD-K10846167_N-((1H-naphtho[2,3-d]imidazol-2-yl)methyl)-2-morpholino-9-(thiophen-3-yl)-9H-purin-6-amine_VCAP_6.0_h_10.0_um
Species: Homo sapiens
Database: Harmonizome dataset LINCS L1000 CMAP Signatures of Differentially Expressed Genes for Small Molecules
Set type: small molecule perturbation
Association: gene-small molecule associations by differential expression of gene following small molecule perturbation
Measurement: gene expression by L1000 assay

Increased expression (87):
PCK1, ACOX2, H2AC6, GAGE3, COL1A2, ALB, G0S2, F11R, ARMCX1, TXNIP, WSB1, MPO, AQP1, TPBG, THBS2, PERP, FOS, TCEAL2, CCL2, RHOB, CTSK, LUM, IQGAP1, FOSB, KANK1,
EMP1, HSPA2, MAGEA3, CYB5R2, GPNMB, ID1, S100A8, CD24, MAGEA6, CRABP2, IGFBP7, CADM1, SCG2, UGP2, MGP, ICAM1, ID2, KRT19, EZR, ORM1, ADM, PRTN3, FHL1, PLIN2, SGK1,
SLC14A1, EGR1, SOX4, SST, EMP2, TF, DUSP6, DCN, GADD45B, CD9, AREG, 1060P11.3, COL3A1, ALDOB, CFD, TCF21, MMP9, ID3, PGGHG, GPER1, PLBD1, JUN, CCN2, LMO3, DDIT4,
CXCL14, SULF1, PRR7, H1-2, LGALS1, KRT13, TEK, ROBO1, KCNAB1, ATF3, CAPG, F12

Decreased expression (86):
TARP, PSMG2, SEL1L3, TCN1, MTCL1, RPS4Y1, VGLL4, LRIG1, CRK, HDAC1, PCLAF, CDC25B, IGF1R, CXCL2, MARCKSL1, FOXJ3, SMCO4, PPP4R1, TIMM9, RAE1, CDC25A, PAK4, SLC7A11, NCOR2, UBE3C,
SNRNP40, TRIM28, RNMT, TLCD3A, NCOA6, SLC7A1, TGM2, SLC16A3, CBX5, CBR3, CXCL1, CUL2, FUT8, GAS1, AKR1B10, GALNT7, CEACAM5, ACTN1, TFF3, NUP62, UAP1, IRS2, DDX3Y, PLCB4, PANK2,
RBBP4, MARCKS, RPL36, ATP5MC2, CDK4, BEX3, PDLIM5, FCGBP, LIMA1, GNA11, TCAF1, ABCC3, GRWD1, KDM5D, PPIF, BASP1, MLPH, USP22, PDS5B, SEH1L, KRT81, PRPF4, GOLM1, ZMYM2, PUF60,
ST7, VAPA, TXLNA, NRIP1, NET1, SPATA20, ETV5, TRAPPC3, KAT6A, ADO, CSK
